Gene set: CPC005 A375 24H-ro 90-7501-10.0
Species: Homo sapiens
Database: Enrichr library LINCS L1000 Chem Pert
Set type: genes differentially expressed after treatment with a drug or compound
Resource: https://clue.io/

Up-regulated or higher (46):
- ITGB2 (integrin subunit beta 2)
- ITSN2 (intersectin 2)
- ATP6V1C1 (ATPase H+ transporting V1 subunit C1)
- CRISP1 (cysteine rich secretory protein 1)
- RAB11B (RAB11B, member RAS oncogene family)
- PHKA1 (phosphorylase kinase regulatory subunit alpha 1)
- CD4 (CD4 molecule)
- NBR1 (NBR1 autophagy cargo receptor)
- TM9SF1 (transmembrane 9 superfamily member 1)
- INTS9 (integrator complex subunit 9)
- PNMA2 (PNMA family member 2)
- CYP2E1 (cytochrome P450 family 2 subfamily E member 1)
- UCP3 (uncoupling protein 3)
- DNAI2 (dynein axonemal intermediate chain 2)
- NCKAP1 (NCK associated protein 1)
- MPP3 (MAGUK p55 scaffold protein 3)
- CEP57 (centrosomal protein 57)
- KRT16 (keratin 16)
- TAOK2 (TAO kinase 2)
- CUL9 (cullin 9)
- PRKCI (protein kinase C iota)
- IL16 (interleukin 16)
- CD163 (CD163 molecule)
- DEFB1 (defensin beta 1)
- CCDC30 (coiled-coil domain containing 30)
- CDK10 (cyclin dependent kinase 10)
- PATJ (PATJ crumbs cell polarity complex component)
- ECEL1 (endothelin converting enzyme like 1)
- KCNK15 (potassium two pore domain channel subfamily K member 15)
- GCLC (glutamate-cysteine ligase catalytic subunit)
- GZMK (granzyme K)
- CREBL2 (cAMP responsive element binding protein like 2)
- EXOG (exo/endonuclease G)
- CERK (ceramide kinase)
- GABBR2 (gamma-aminobutyric acid type B receptor subunit 2)
- GMFB (glia maturation factor beta)
- PDGFA (platelet derived growth factor subunit A)
- SLC35A1 (solute carrier family 35 member A1)
- PGGT1B (protein geranylgeranyltransferase type I subunit beta)
- GNG5 (G protein subunit gamma 5)
- NUDT21 (nudix hydrolase 21)
- MEIS3P1 (Meis homeobox 3 pseudogene 1)
- MAP2K2 (mitogen-activated protein kinase kinase 2)
- CFLAR (CASP8 and FADD like apoptosis regulator)
- JMJD7 (jumonji domain containing 7)
- NCR3 (natural cytotoxicity triggering receptor 3)

Down-regulated or lower (30):
ASMT, CWH43, SHC1, ZNF783, AHCYL2, ADSL, MOG, DNAJA2, AGL, ACSBG1, ABCC6, ATXN2L, KIF18B, ZNHIT2, AGRN, HLTF, DRD1, HAO1, ERGIC3, CLN3, GATA3, OXA1L, CRYZ, CLDN7, KLRC3,
CD81, NOP14-AS1, GRWD1, FBXO38, CGA
